Organism: Homo sapiens
Source: Harmonizome dataset Tahoe Therapeutics Tahoe 100M Perturbation Atlas
Set type: drug perturbation
Association: gene-drug perturbation associations by differential expression of gene following drug perturbation
Measurement: gene expression by RNA-seq

Increased expression (100):
- EEF2 (eukaryotic translation elongation factor 2)
- GRAMD1B (GRAM domain containing 1B)
- EEF1A1 (eukaryotic translation elongation factor 1 alpha 1)
- ERRFI1 (ERBB receptor feedback inhibitor 1)
- TPM3 (tropomyosin 3)
- HSP90AB1 (heat shock protein 90 alpha family class B member 1)
- PLEC (plectin)
- MYH9 (myosin heavy chain 9)
- HNRNPA2B1 (heterogeneous nuclear ribonucleoprotein A2/B1)
- KRT18 (keratin 18)
- MACF1 (microtubule actin crosslinking factor 1)
- RAD51B (RAD51 paralog B)
- GAPDH (glyceraldehyde-3-phosphate dehydrogenase)
- PABPC1 (poly(A) binding protein cytoplasmic 1)
- HNRNPA1 (heterogeneous nuclear ribonucleoprotein A1)
- SNRNP200 (small nuclear ribonucleoprotein U5 subunit 200)
- RPL3 (ribosomal protein L3)
- TRIO (trio Rho guanine nucleotide exchange factor)
- NONO (non-POU domain containing octamer binding)
- PRELID2 (PRELI domain containing 2)
- ATP11A (ATPase phospholipid transporting 11A)
- PRKDC (protein kinase, DNA-activated, catalytic subunit)
- ADAR (adenosine deaminase RNA specific)
- FUS (FUS DNA/RNA binding protein)
- RRM2 (ribonucleotide reductase regulatory subunit M2)
- AGAP1 (ArfGAP with GTPase domain, ankyrin repeat and PH domain 1)
- CAMTA1 (calmodulin binding transcription activator 1)
- CEP250 (centrosomal protein 250)
- HSPA8 (heat shock protein family A (Hsp70) member 8)
- YBX1 (Y-box binding protein 1)
- HNRNPU (heterogeneous nuclear ribonucleoprotein U)
- SMAD3 (SMAD family member 3)
- PPP6R3 (protein phosphatase 6 regulatory subunit 3)
- DNAJC5 (DnaJ heat shock protein family (Hsp40) member C5)
- DYNC1H1 (dynein cytoplasmic 1 heavy chain 1)
- H1-0 (H1.0 linker histone)
- PFKP (phosphofructokinase, platelet)
- IMMP2L (inner mitochondrial membrane peptidase subunit 2)
- PTPRF (protein tyrosine phosphatase receptor type F)
- KCNMA1 (potassium calcium-activated channel subfamily M alpha 1)
- FLNA (filamin A)
- CEP192 (centrosomal protein 192)
- MKI67 (marker of proliferation Ki-67)
- PKM (pyruvate kinase M1/2)
- CTTN (cortactin)
- PRRC2A (proline rich coiled-coil 2A)
- PTPRN2 (protein tyrosine phosphatase receptor type N2)
- IGF1R (insulin like growth factor 1 receptor)
- NCAPD2 (non-SMC condensin I complex subunit D2)
- RPL37A (ribosomal protein L37a)
- SF3B1 (splicing factor 3b subunit 1)
- PTMA (prothymosin alpha)
- FMNL2 (formin like 2)
- TAF15 (TATA-box binding protein associated factor 15)
- DDX17 (DEAD-box helicase 17)
- ENO1 (enolase 1)
- MSN (moesin)
- PRPF8 (pre-mRNA processing factor 8)
- LOC112694756 (uncharaterized LOC112694756)
- KMT2D (lysine methyltransferase 2D)
- ACTN1 (actinin alpha 1)
- ARID1A (AT-rich interaction domain 1A)
- RPS10 (ribosomal protein S10)
- ATXN1 (ataxin 1)
- IQGAP3 (IQ motif containing GTPase activating protein 3)
- MCL1 (MCL1 apoptosis regulator, BCL2 family member)
- SET (SET nuclear proto-oncogene)
- THSD4 (thrombospondin type 1 domain containing 4)
- RPS3 (ribosomal protein S3)
- SMYD3 (SET and MYND domain containing 3)
- WWOX (WW domain containing oxidoreductase)
- GBE1 (1,4-alpha-glucan branching enzyme 1)
- MDM2 (MDM2 proto-oncogene)
- HSPA9 (heat shock protein family A (Hsp70) member 9)
- WNK1 (WNK lysine deficient protein kinase 1)
- CRIM1 (cysteine rich transmembrane BMP regulator 1)
- HNRNPH1 (heterogeneous nuclear ribonucleoprotein H1)
- NUMA1 (nuclear mitotic apparatus protein 1)
- UBR4 (ubiquitin protein ligase E3 component n-recognin 4)
- ANKRD36 (ankyrin repeat domain 36)
- RERE (arginine-glutamic acid dipeptide repeats)
- POLR2A (RNA polymerase II subunit A)
- RBM33 (RNA binding motif protein 33)
- TPI1 (triosephosphate isomerase 1)
- SHB (SH2 domain containing adaptor protein B)
- ARHGEF11 (Rho guanine nucleotide exchange factor 11)
- PGK1 (phosphoglycerate kinase 1)
- UAP1 (UDP-N-acetylglucosamine pyrophosphorylase 1)
- MINK1 (misshapen like kinase 1)
- FAM168A (family with sequence similarity 168 member A)
- MDGA2 (MAM domain containing glycosylphosphatidylinositol anchor 2)
- OGA (O-GlcNAcase)
- EXT1 (exostosin glycosyltransferase 1)
- SND1 (staphylococcal nuclease and tudor domain containing 1)
- UBAP2L (ubiquitin associated protein 2 like)
- UBE2H (ubiquitin conjugating enzyme E2 H)
- NCOR2 (nuclear receptor corepressor 2)
- ACTG1 (actin gamma 1)
- SPTBN1 (spectrin beta, non-erythrocytic 1)
- TLN1 (talin 1)

Decreased expression (100):
- OSMR (oncostatin M receptor)
- NABP1 (nucleic acid binding protein 1)
- PHLDB2 (pleckstrin homology like domain family B member 2)
- TXNRD1 (thioredoxin reductase 1)
- RIMS2 (regulating synaptic membrane exocytosis 2)
- LOC102724023 (glutamine amidotransferase class 1 domain containing 3B)
- VCL (vinculin)
- HERC4 (HECT and RLD domain containing E3 ubiquitin protein ligase 4)
- HMGA2 (high mobility group AT-hook 2)
- CDK17 (cyclin dependent kinase 17)
- PARP14 (poly(ADP-ribose) polymerase family member 14)
- BPTF (bromodomain PHD finger transcription factor)
- WNT2B (Wnt family member 2B)
- EIF4G3 (eukaryotic translation initiation factor 4 gamma 3)
- SLC38A2 (solute carrier family 38 member 2)
- SMURF2 (SMAD specific E3 ubiquitin protein ligase 2)
- VMP1 (vacuole membrane protein 1)
- IFIH1 (interferon induced with helicase C domain 1)
- CCND1 (cyclin D1)
- RBM25 (RNA binding motif protein 25)
- ATF6 (activating transcription factor 6)
- NSUN6 (NOP2/Sun RNA methyltransferase 6)
- TFPI2 (tissue factor pathway inhibitor 2)
- ASH1L (ASH1 like histone lysine methyltransferase)
- ACTR2 (actin related protein 2)
- RIGI (RNA sensor RIG-I)
- ZC3HAV1 (zinc finger CCCH-type containing, antiviral 1)
- PHF14 (PHD finger protein 14)
- PLSCR1 (phospholipid scramblase 1)
- GOSR1 (golgi SNAP receptor complex member 1)
- BICD1 (BICD cargo adaptor 1)
- ERO1A (endoplasmic reticulum oxidoreductase 1 alpha)
- PHLDA1 (pleckstrin homology like domain family A member 1)
- SENP6 (SUMO specific peptidase 6)
- ZNF644 (zinc finger protein 644)
- PTPN12 (protein tyrosine phosphatase non-receptor type 12)
- SCD (stearoyl-CoA desaturase)
- PNPT1 (polyribonucleotide nucleotidyltransferase 1)
- DUSP6 (dual specificity phosphatase 6)
- TUT4 (terminal uridylyl transferase 4)
- ARPC5 (actin related protein 2/3 complex subunit 5)
- KLF6 (KLF transcription factor 6)
- NF1 (neurofibromin 1)
- CALD1 (caldesmon 1)
- RBBP6 (RB binding protein 6, ubiquitin ligase)
- NBEAL1 (neurobeachin like 1)
- STC1 (stanniocalcin 1)
- HP1BP3 (heterochromatin protein 1 binding protein 3)
- CRK (CRK proto-oncogene, adaptor protein)
- JMJD1C (jumonji domain containing 1C)
- NFE2L2 (NFE2 like bZIP transcription factor 2)
- CLDN1 (claudin 1)
- SCLT1 (sodium channel and clathrin linker 1)
- YBX3 (Y-box binding protein 3)
- ZSWIM6 (zinc finger SWIM-type containing 6)
- PPP1R10 (protein phosphatase 1 regulatory subunit 10)
- DCAF10 (DDB1 and CUL4 associated factor 10)
- THADA (THADA armadillo repeat containing)
- MMP12 (matrix metallopeptidase 12)
- DDIT3 (DNA damage inducible transcript 3)
- NRG1 (neuregulin 1)
- DNAH14 (dynein axonemal heavy chain 14)
- PIBF1 (progesterone immunomodulatory binding factor 1)
- GNB1 (G protein subunit beta 1)
- KPNA4 (karyopherin subunit alpha 4)
- GOLM2 (golgi membrane protein 2)
- NCOA7 (nuclear receptor coactivator 7)
- TASOR2 (transcription activation suppressor family member 2)
- FBXL2 (F-box and leucine rich repeat protein 2)
- CAPZA1 (capping actin protein of muscle Z-line subunit alpha 1)
- DHFR (dihydrofolate reductase)
- KDM5A (lysine demethylase 5A)
- REL (REL proto-oncogene, NF-kB subunit)
- RASAL2 (RAS protein activator like 2)
- TMEM263 (transmembrane protein 263)
- EHBP1 (EH domain binding protein 1)
- PCF11 (PCF11 cleavage and polyadenylation factor subunit)
- GPATCH8 (G-patch domain containing 8)
- ELL2 (elongation factor for RNA polymerase II 2)
- MSRB3 (methionine sulfoxide reductase B3)
- CACNA2D1 (calcium voltage-gated channel auxiliary subunit alpha2delta 1)
- RAB7A (RAB7A, member RAS oncogene family)
- NSRP1 (nuclear speckle splicing regulatory protein 1)
- FAF2 (Fas associated factor family member 2)
- TMEM87A (transmembrane protein 87A)
- TAPBP (TAP binding protein)
- ATP2B1 (ATPase plasma membrane Ca2+ transporting 1)
- ITGA2 (integrin subunit alpha 2)
- TAOK1 (TAO kinase 1)
- ZMYM4 (zinc finger MYM-type containing 4)
- MYSM1 (Myb like, SWIRM and MPN domains 1)
- TUT7 (terminal uridylyl transferase 7)
- ETV6 (ETS variant transcription factor 6)
- UGGT2 (UDP-glucose glycoprotein glucosyltransferase 2)
- HNRNPC (heterogeneous nuclear ribonucleoprotein C)
- PDLIM5 (PDZ and LIM domain 5)
- SNAP25 (synaptosome associated protein 25)
- TRIM56 (tripartite motif containing 56)
- LIMA1 (LIM domain and actin binding 1)
- R3HDM2 (R3H domain containing 2)

Gene list: Ferulic acid_NCI-H23
Ferulic acid perturbation in NCI-H23 cell line (Tahoe Therapeutics)
